Gene set: SU-11652
Species: Homo sapiens
Database: Enrichr library LINCS L1000 Chem Pert Consensus Sigs
Set type: genes differentially expressed after treatment with a drug or compound
Resource: https://maayanlab.cloud/sigcom-lincs/#/Download

Up-regulated or higher (242):
ACYP2, RIDA, ANXA2, LPL, ALB, THBS1, SQLE, PRKCQ, WEE1, TMPRSS3, ELOVL4, RIPK2, ACAA2, ASCL1, ATF3, PCNA, TNNT1, PELI2, FAM107A, ACOX2, CRYBG1, FLRT3, ITGAE, PBX3, RAB11FIP1,
IL1B, GSTM3, BTG2, COL1A2, ACKR3, ROBO1, FADS1, MRPL13, INSIG1, USP7, SELENOW, PER2, AAMDC, TSC22D3, PFDN4, COX7A1, CLIC5, CD52, HSD11B2, EMP3, DHCR7, NSDHL, PTX3, TSPAN7, NFKBIA,
MT1H, CCL5, ADH1B, CCRL2, STON1, AMBP, TP53I3, UQCR11, VEGFA, NDUFB7, ALDOB, IDO1, FOS, WASHC4, ABCG2, HMGB3, SPRY2, GNLY, OPTN, CRK, COX5B, ID4, CHST7, SMAD7, KLF6,
CST3, ATF5, TNFAIP3, PLPBP, PINLYP, FILIP1L, CA12, CRIP1, SERPINB2, POLR1D, COMMD8, ELF1, TICAM1, MEIS1, NFATC4, INSM1, HILPDA, RLF, LRRC17, JAM2, GREB1, RAP2C, CKS2, LGALS3, OSER1,
TMEM164, PKP2, PAH, MT1F, CCL20, MT1E, CDKN1B, TIMM17B, KLF10, FXYD6, MSMO1, NPY1R, CXCL9, PCDH9, KIF1A, ARMCX1, PEG3, EMP2, IGF2BP3, RNF139, AREG, PLCB3, FASN, ESR1, AKIRIN1,
MT1HL1, TIMP3, LAMTOR3, TIPARP, G0S2, S100A14, IER5, BIRC3, PCK1, SNRPD2, AP1S1, VWA5A, MRPS28, MREG, CHAC1, RAB9A, PPP1R13B, EIF5A, COX7B, OLFM1, IDI1, REL, SLC14A1, NEFH, MMP1,
ZNF264, SLC39A4, PSTPIP2, IRF1, CALB1, TEK, AOC1, ADIRF, SCD, DMAC2L, LSM1, TNS3, HMGCS1, AHCY, FASTKD5, AZIN1, LTBP1, AP1M2, CDH1, PAN2, LDLR, CCNG2, PYCARD, HDAC9, SH2B2,
HOPX, SOX17, CCND2, MT1G, RELB, UXT, CXCL10, MFAP5, PHACTR4, ZBED2, CYCS, BEX1, TXNDC9, CD9, C7, LGALS1, CAPG, S100A4, CLC, IER3, KCNQ1, CRIP2, TNIP1, FZD5, DUSP11,
EGR1, UBQLN2, PNRC1, BRD2, ZFP36L2, BAG5, TSPAN12, RFTN1, SUV39H1, SALL1, IL32, SRI, SLC30A1, BHLHE41, ACAT2, TXNL1, HMGCR, EIF1AY, CYP51A1, BMP2, LST1, RTN2, CPM, PLEKHF2, CGA,
CLEC11A, JUND, NDUFA7, TNFAIP2, MAFF, MT1X, DPM3, RP2, DEPP1, GAS6, CA4, NRIP3, HSD11B1, CDC42, MT1M, TKTL1, CLEC3B

Down-regulated or lower (245):
ABCC3, ABCC4, ACP2, ACTG2, ADAM10, ADGRG2, ADGRG6, ALCAM, ALDH18A1, ALDH1A1, ALDH1A3, ALDH2, ALG6, AMDHD2, APEX1, AQP3, ARHGEF2, ASPH, ATP6V0E2, ATP6V1D, ATP8A1, ATP9A, AZGP1, BMP4, BSCL2,
BTN3A3, C1QL1, C1QTNF3, CAPN2, CAPN6, CAV2, CBX1, CBX6, CCL17, CCT4, CD14, CD200, CD40, CD59, CDC6, CDK5RAP3, CEACAM6, CEBPA, CHEK2, CHMP7, CHST11, CHST15, COL9A3, CRISP3, CSGALNACT1,
CXCL1, CXCL2, CXCL5, CYBC1, CYFIP2, CYP1B1, DAP3, DCTD, DDX42, DKK1, DNAJA1, DRC9, ELF5, EPHB2, EPHX1, FAM114A1, FARSA, FGF13, FHL2, FKBP11, FNDC3A, FOCAD, FOXC1, FUT8, FZD2,
GABRE, GALE, GALNT10, GDF15, GDI2, GFPT1, GLRX, GLS, GMDS, GNA11, GNA15, GNAS, GNG12, GOLM1, GPD1L, GRHPR, GSTA4, HDHD5, HMOX1, HS3ST1, HSP90AA1, HSP90B1, HSPA1A, HSPA8, HSPD1,
HSPH1, IFITM3, IGFBP4, IL6, ITGA6, ITM2A, JCHAIN, KCNN4, KCNS3, KDELR3, KIF20A, KIF2A, KPNB1, KRT14, KRT15, KRT17, KRT18, KRT5, KRT7, LAMA4, LEF1, LIMA1, LIMCH1, LOX, LOXL2,
LRRC8D, LTF, MAGEA12, MAGEA3, MAGEA6, MAGEB2, MALL, MAMLD1, MAP3K5, MAP7, MET, MICAL2, MICALL1, MMP14, MNDA, MORC4, MPRIP, MYLK, NCALD, NFATC3, NKX3-1, NNMT, NSF, NUCB2, ODC1,
P3H2, P4HB, PACSIN2, PARP2, PBXIP1, PDE10A, PDE4B, PDP1, PDZRN3, PFKP, PHLDA1, PIP, PLAT, PLEKHB1, PLK2, PLOD1, PLPP2, PLXND1, PMP22, POLG2, PPP3CA, PRAME, PRKACB, PRKCA, PRKD3,
PROM1, PSIP1, PTPRG, RARRES1, REXO2, RFC5, RGS4, RHOBTB3, RNF130, RRAGD, RSAD1, RUNX1, RUNX3, S100A2, SELL, SEMA3C, SERBP1, SERINC5, SERPINB9, SERPINE2, SFRP1, SH3BP4, SHC1, SIX2, SLC1A1,
SLIT2, SLPI, SMARCA2, SMCO4, SMURF2, SOAT1, SOBP, SORBS2, SOX10, SOX9, SPATS2L, SPOCK1, SRPRB, SSR2, ST6GALNAC2, STAT3, STK39, SVIL, SYNGR2, SYNM, TBC1D4, TBL1XR1, TCN1, TDO2, TES,
TGFBI, TGM2, TM4SF1, TMPRSS2, TNIK, TPD52L1, TPK1, TPM2, TRIB3, TSPAN13, TSPYL5, TTC3, TXNRD1, UAP1, VGLL4, WIF1, WSB2, WWC3, WWOX, ZEB1
